Organism: Homo sapiens
Source: Enrichr library RNAseq Automatic GEO Signatures Human
Set type: genes differentially expressed between conditions of a GEO RNA-seq study

Up-regulated or higher (250):
RBBP4, PTBP1, PRPF40A, ANP32B, SRSF7, MRPL4, PPIA, ASH2L, ATP5F1B, RPN1, RFC4, TUBB, SUMO3, C19orf48P, HDAC1, NIPSNAP3A, GTPBP6, KHSRP, TRA2B, YARS1, HMGB2, RAD54L, MCM3, DMAC2, S1PR4,
STMN1, YDJC, KEAP1, BAZ1B, GUSB, NUCLEOLIN, TRIM28, EMC8, ALG5, H1-4, MORF4L1, HNRNPDL, HNRNPH3, FH, DUT, CWF19L1, ILF2, IDH3B, MCM7, AMPD2, PIGU, EMC6, SIN3A, BUD13, FANCE,
UTP18, MRPS34, GOT1, RBMX, PIM2, H1-2, DDX54, SLBP, RRM2, TMEM11, CTBP1, SF1, NCAPD3, BANF1, GNAI2, OTUB1, MRPL16, PSMD7, RBM10, DNAJC8, PCMT1, ADI1, MRPS15, CORO1A, E2F8,
COPS3, RNASEH2B, TUBGCP3, ZNF598, UIMC1, TRMT1, KIAA2013, HNRNPA2B1, PHGDH, UBR7, PSMB6, GADD45GIP1, ERP29, SNRNP40, CTCF, NUP85, GET3, YWHAE, PRCC, ATP5F1C, PDHB, AGK, ARHGDIB, RAVER1, ELP5,
POGLUT1, ATXN10, FAHD2A, USP4, H2AZ1, YARS2, TOMM40L, MRPL48, PFDN2, SMC3, HIRIP3, NSMCE4A, TARS2, PPT1, HIRA, PSPC1, NASP, MAP7D1, SET, UQCRFS1, SRSF2, DDX1, POLR3E, HNRNPA3, ALG3,
GTPBP4, BCL7B, PDCL3, SDHB, POLR3K, HDGF, MYC, UBL4A, DNAJA3, MRPL38, MRPS23, ANAPC5, ANAPC7, TLE5, RMC1, OAZ1, CRIP1, PSENEN, YWHAH, HTATSF1, SMC5, HNRNPD, MRPL37, CDK5RAP2, SUCLG1,
USP39, CCT6A, ILF3, PPRC1, UBE2I, VPS35L, DPP8, MSH6, NRF1, NARS1, PTMA, PBDC1, PHF19, EMC7, GMPS, ZBED1, SUPT16H, DNAJC7, RBX1, TTLL5, SMARCB1, CDT1, EXOSC10, TARDBP, PSMA5,
SNRPA1, ARF1, USP5, BRD2, PAIP1, GRK2, HMGB1, TUBA1B, TPR, ERAL1, PKMYT1, PRPS1, NUDC, DNMT1, UHRF1, ATF4, ATP5F1A, POLD3, WDR76, SLC1A5, GSPT1, EIF3A, CFAP298, SNRPB, CWC27,
HNRNPUL1, TAGLN2, NMT1, DOLPP1, NHEJ1, SAFB, HNRNPR, TAF6, PVRIG, PCNT, NOL11, TRIM27, GORASP2, DHX30, RCC2, RHOG, RNF220, HNRNPF, TYW1, CHTOP, PPP2CA, DNAAF5, DKC1, TKT, AARS1,
LAS1L, MRPL9, E2F1, ARPC2, PDHA1, SSRP1, RAD23A, IRAK1, TCERG1, MARS1, XPO7, HAUS1, MRPS5, EBP, SRSF3, PSMB7, SF3B4, CERS2, RPN2, TPM3, WDR5, UBE2T, MRFAP1L1, PRIM1, OPN3

Down-regulated or lower (250):
AC009237.8, ACTA2, ADO, AEN, AGBL2, AKR1B15, APOLD1, ARHGEF9, ARK2N, ARLN, ATF7, ATP8A2, ATXN1L, ATXN7L3B, BBS10, BCL2A1, BIRC3, BTG2, C11orf71, C6orf120, C6orf47, CABYR, CAVIN1, CDHR3, CDK19,
CDK5R1, CEP68, CEP85L, CHML, CHMP1B, CLN5, CMBL, CPEB4, CRB1, CRKL, CSTF2T, CYB561D1, DCAF16, DCUN1D3, DENND11, DGKH, DHFR2, DNM3, DRAM1, DUSP2, DYRK2, DZIP3, EDA2R, EGR1, EGR2,
EGR4, EID2B, ELK4, EPM2AIP1, ETV5, ETV6, EXOC8, F2R, FAM168A, FAM218A, FAM241A, FDXR, FEM1B, FEM1C, FEZ1, FGF11, FOXO4, FOXP4, GABPB1, GADD45A, GALNT4, GDF9, GFOD1, GSDME, GSPT2,
H2BC21, H4C11, H4C8, HES2, HOMER2, IER5, IGF1, INKA2, IRGM, IRGQ, JRKL, KBTBD6, KBTBD7, KCTD12, KCTD7, KIAA1958, KLHL9, KRABD2, LPAR6, LPP, LYRM1, LYRM9, MAGEE1, MAP3K13, MBLAC2,
MCC, MCFD2, MDC1, MDM2, MED7, MFAP3, MOB1B, MOSPD3, MRC2, MSL2, NABP1, NEIL1, NEU3, NFIA, NIPA1, NUFIP2, OPLAH, OTUB2, OTUD7A, PALD1, PAQR8, PCSK6, PDE4D, PDP2, PEAK1,
PGBD4, PHLDA1, PHLDA3, PHPT1, PIGM, PLAG1, PLCXD2, PLPP6, PLXNC1, PNMA1, PPM1F, PPP1R11, PPP1R15B, PPP1R3D, PRKAB2, PRKAR2A, PRORSD1P, PTGES3P2, PTK2, PURB, PXT1, RAB30, RANBP6, RBM12B, RC3H1,
RCBTB2, REL, RGP1, RGS5, RNF144A, RNF169, RP11-1094M14.8, RP11-10O17.1, RP11-308D16.2, SAMD4A, SAMD8, SCML1, SERTAD2, SESN1, SIAE, SIKE1, SLC16A7, SLC30A1, SLC39A9, SLC41A1, SLC5A3, SLC60A2, SMCR8, SMIM14, SNTB2,
SNX30, SOCS4, SOD1P3, SP1, SRRM3, SSH2, STARD10, STARD4, STK4, TAF7, TCTA, TGOLN2, TIGD1, TM7SF3, TMED8, TMEM116, TMEM168, TNFRSF10B, TNFRSF10D, TNFSF14, TNFSF4, TNFSF9, TP53INP1, TP53INP2, TRIAP1,
TRIM3, TRIM52, TRIM7, TSGA10, TSPYL5, TUBB4A, UBQLN2, VCPIP1, WDR5B, WDR88, WNT10B, XPC, YES1, YOD1, ZBED8, ZBTB24, ZBTB26, ZBTB33, ZBTB37, ZBTB4, ZBTB5, ZFP3, ZKSCAN3, ZKSCAN8, ZMAT3,
ZNF121, ZNF37A, ZNF397, ZNF512, ZNF518B, ZNF528, ZNF546, ZNF562, ZNF587, ZNF589, ZNF594, ZNF621, ZNF623, ZNF641, ZNF655, ZNF658B, ZNF736, ZNF75D, ZNF776, ZNF780B, ZNF791, ZNF891, ZSCAN22, ZSCAN30, ZXDB

Gene set: Non-Cytolytic Cell-Mediated Hiv Mhc-Independent GSE130368 1
Study: GSE130368
